Organism: Homo sapiens
Source: Enrichr library Old CMAP
Set type: genes differentially expressed after treatment with a drug or compound
Resource: http://www.broadinstitute.org/cmap/

Up-regulated or higher (100):
PLEKHO2, LOC100288640, NOX5, EMP1, LIMK1, ICOSLG, IGFBP5, POFUT1, ZNF710, PVR, PLXNB1, POPDC3, TTC38, OR2F1, GSPT1, PAPPA, EYA3, KRTAP9-9, XRCC6, RASSF8, FZD10, ADRA1D, PLCB3, VN1R1, GM2A,
CRYGC, CDC14B, UBE2D4, CLCN7, MAFB, MAPRE3, HADHA, HOXA9, FUT6, RGL1, SLC52A1, LINC01587, PDE3B, G3BP1, KLRB1, CNR2, TNFRSF9, LOC91316, FDX1, TMLHE, CHRNB2, ECE1, PON3, RASGRF1, TESK1,
UBA6, SFTPD, MC5R, ACKR5, CD1A, ARR3, AMT, CLCF1, FBLN1, MAU2, NAALAD2, CYP2B7P, KCNMB1, DDX3X, PRSS3, LONRF3, LEPR, TRPM3, DLC1, SLC11A1, HSPA6, DOK5, MET, FRMD1, TM4SF1,
STEAP4, IL11RA, ULBP2, SRRM2, PDGFD, BMP5, LRP12, MINDY3, ROBO3, CAMK2B, CFAP45, NCOR2, RAB6B, HBEGF, CLEC4M, CST4, CTNS, AKR1B1, TICAM1, DPF3, CNTRL, N4BP3, CGA, SLC7A8, JAM3

Down-regulated or lower (100):
- ACAD10 (acyl-CoA dehydrogenase family member 10)
- ADAP2 (ArfGAP with dual PH domains 2)
- ANKEF1 (ankyrin repeat and EF-hand domain containing 1)
- ARHGAP45 (Rho GTPase activating protein 45)
- ARHGEF26 (Rho guanine nucleotide exchange factor 26)
- ASPHD1 (aspartate beta-hydroxylase domain containing 1)
- ATAD5 (ATPase family AAA domain containing 5)
- BRD7 (bromodomain containing 7)
- BST2 (bone marrow stromal cell antigen 2)
- CALCOCO1 (calcium binding and coiled-coil domain 1)
- CAMK1 (calcium/calmodulin dependent protein kinase I)
- CD8A (CD8 subunit alpha)
- CLCN6 (Cl-/H+ antiporter 6)
- CLIC2 (CLIC family member 2)
- CLSTN2 (calsyntenin 2)
- CNP (2',3'-cyclic nucleotide 3' phosphodiesterase)
- CRIP1 (cysteine rich protein 1)
- CRISPLD2 (cysteine rich secretory protein LCCL domain containing 2)
- CTNNBIP1 (catenin beta interacting protein 1)
- CTSF (cathepsin F)
- CUL9 (cullin 9)
- DNMT3A (DNA methyltransferase 3 alpha)
- DSCAM (DS cell adhesion molecule)
- DUSP13B (dual specificity phosphatase 13B)
- ELOA2 (elongin A2)
- ENPEP (glutamyl aminopeptidase)
- EPB41L5 (erythrocyte membrane protein band 4.1 like 5)
- ERMAP (erythroblast membrane associated protein (Scianna blood group))
- FAM204A (family with sequence similarity 204 member A)
- FANCE (FA complementation group E)
- FKBP10 (FKBP prolyl isomerase 10)
- GAS2 (growth arrest specific 2)
- GNA14 (G protein subunit alpha 14)
- GNG4 (G protein subunit gamma 4)
- GPX2 (glutathione peroxidase 2)
- H1-3 (H1.3 linker histone, cluster member)
- H3C2 (H3 clustered histone 2)
- HDAC5 (histone deacetylase 5)
- HERC3 (HECT and RLD domain containing E3 ubiquitin protein ligase 3)
- HOXC5 (homeobox C5)
- HOXD11 (homeobox D11)
- IFI6 (interferon alpha inducible protein 6)
- INKA2 (inka box actin regulator 2)
- IRX4 (iroquois homeobox 4)
- LOC100288007
- LOC202181
- LOC80054
- LYPD1 (LY6/PLAUR domain containing 1)
- MAP3K2 (mitogen-activated protein kinase kinase kinase 2)
- MAP3K6 (mitogen-activated protein kinase kinase kinase 6)
- METTL16 (methyltransferase 16, RNA N6-adenosine)
- MITF (melanocyte inducing transcription factor)
- MOSPD3 (motile sperm domain containing 3)
- MRPS18C (mitochondrial ribosomal protein S18C)
- MYOZ3 (myozenin 3)
- NKX3-2 (NK3 homeobox 2)
- NPIPB3 (nuclear pore complex interacting protein family member B3)
- OAS3 (2'-5'-oligoadenylate synthetase 3)
- PCDHB3 (protocadherin beta 3)
- PDE12 (phosphodiesterase 12)
- PDK1 (pyruvate dehydrogenase kinase 1)
- PGR (progesterone receptor)
- PHLPP1 (PH domain and leucine rich repeat protein phosphatase 1)
- PLEKHM2 (pleckstrin homology and RUN domain containing M2)
- POLR1HASP (POLR1H antisense, pseudogene)
- PRR4 (proline rich 4)
- PRSS22 (serine protease 22)
- PTPRCAP (protein tyrosine phosphatase receptor type C associated protein)
- RAB3D (RAB3D, member RAS oncogene family)
- RAB3IL1 (RAB3A interacting protein like 1)
- RAI2 (retinoic acid induced 2)
- SCGB2A2 (secretoglobin family 2A member 2)
- SERPINA5 (serpin family A member 5)
- SIX1 (SIX homeobox 1)
- SLC8B1 (solute carrier family 8 member B1)
- SLIT2 (slit guidance ligand 2)
- SNHG3 (small nucleolar RNA host gene 3)
- STAG3L4 (STAG3 cohesin complex component like 4 (pseudogene))
- SYCP2 (synaptonemal complex protein 2)
- TAB1 (TGF-beta activated kinase 1 (MAP3K7) binding protein 1)
- TAP1 (transporter 1, ATP binding cassette subfamily B member)
- TBC1D19 (TBC1 domain family member 19)
- TBX19 (T-box transcription factor 19)
- TCHH (trichohyalin)
- TENT5C (terminal nucleotidyltransferase 5C)
- TGFBR3 (transforming growth factor beta receptor 3)
- TH (tyrosine hydroxylase)
- THRAP3 (thyroid hormone receptor associated protein 3)
- TLR5 (toll like receptor 5)
- TMEM121 (transmembrane protein 121)
- TMEM209 (transmembrane protein 209)
- TMEM212 (transmembrane protein 212)
- TRPM4 (transient receptor potential cation channel subfamily M member 4)
- TTLL1 (TTL family tubulin polyglutamylase complex subunit L1)
- UBQLN4 (ubiquilin 4)
- UNC119 (unc-119 lipid binding chaperone)
- USP20 (ubiquitin specific peptidase 20)
- XAB2 (XPA binding protein 2)
- ZBTB22 (zinc finger and BTB domain containing 22)
- ZBTB44 (zinc finger and BTB domain containing 44)

Gene set: amphotericin B-5404
